Gene list: BRD-A70155556_NP-001236_A549_24.0_h_40.0_um
Species: Homo sapiens
Database: Harmonizome dataset LINCS L1000 CMAP Signatures of Differentially Expressed Genes for Small Molecules
Set type: small molecule perturbation
Association: gene-small molecule associations by differential expression of gene following small molecule perturbation
Measurement: gene expression by L1000 assay

Increased expression (98):
1060P11.3, ABHD4, AGR2, AKR1C1, AKR1C2, AKR1C3, AQP3, AZGP1, BACE2, CA12, CAPG, CCL20, CD44, CEACAM5, CEACAM6, CERS6, COG7, CRABP2, CST1, CSTA, CTNND1, CX3CL1, DEPP1, DNAJC12, DSP,
DST, DUSP1, EHD2, FCGBP, FN1, FXYD3, FZD7, GABRP, GSN, HEY1, HSPA1A, IDH1, INSIG1, JUN, KANK1, KLF2, KLF7, KRT14, KRT5, KRT6B, KYNU, LAMB3, LGMN, LHFPL2, LYPD3,
MGLL, MLPH, MMP7, MTUS1, MVP, NFKBIA, NPDC1, NRIP1, PBX1, PERP, PIEZO2, PLEKHA5, PTGS2, PXDN, PYCARD, QPCT, RAB15, RABAC1, RAP1GAP, RASSF2, RHOB, S100A14, SCD, SERPINB5, SFN,
SLC12A2, SLC2A6, SLC39A8, SOD2, SPDEF, SPON2, SRPX, STAT6, TCTA, TFF1, TIPARP, TLE1, TNIP1, TP53I3, TPBG, TRIB3, TRIM29, TRIP6, TSC22D3, TSPO, TST, VAT1, WDTC1

Decreased expression (40):
- TPM1 (tropomyosin 1)
- HMGB2 (high mobility group box 2)
- H2BC8 (H2B clustered histone 8)
- RBP1 (retinol binding protein 1)
- TSPAN4 (tetraspanin 4)
- NMT2 (N-myristoyltransferase 2)
- FOSL1 (FOS like 1, AP-1 transcription factor subunit)
- PDXK (pyridoxal kinase)
- CHEK2 (checkpoint kinase 2)
- CCN2 (cellular communication network factor 2)
- PSPH (phosphoserine phosphatase)
- CTNNAL1 (catenin alpha like 1)
- CCN1 (cellular communication network factor 1)
- CD1E (CD1e molecule)
- HOXC6 (homeobox C6)
- CKS1B (CDC28 protein kinase regulatory subunit 1B)
- CDC25A (cell division cycle 25A)
- PCK1 (phosphoenolpyruvate carboxykinase 1)
- SDC2 (syndecan 2)
- BAG2 (BAG cochaperone 2)
- CDC20 (cell division cycle 20)
- FKBP14 (FKBP prolyl isomerase 14)
- RFC5 (replication factor C subunit 5)
- GSTM3 (glutathione S-transferase mu 3)
- ALDOB (aldolase, fructose-bisphosphate B)
- CDK1 (cyclin dependent kinase 1)
- FABP1 (fatty acid binding protein 1)
- CCNA2 (cyclin A2)
- PPP2R3C (protein phosphatase 2 regulatory subunit B''gamma)
- EFEMP1 (EGF-like fibulin extracellular matrix protein 1)
- CKLF (chemokine like factor)
- IGHM (immunoglobulin heavy constant mu)
- PRKAG2 (protein kinase AMP-activated non-catalytic subunit gamma 2)
- PTP4A1 (protein tyrosine phosphatase 4A1)
- GRIA2 (glutamate ionotropic receptor AMPA type subunit 2)
- FOLR1 (folate receptor alpha)
- SRSF7 (serine and arginine rich splicing factor 7)
- TAGLN (transgelin)
- CADM1 (cell adhesion molecule 1)
- PLK1 (polo like kinase 1)
